# GSE202434,GSE202438 13 V 11 TALAZOPARIB HUMAN

Organism: Homo sapiens
Source: Enrichr library RummaGEO DrugPerturbations 2025
Set type: genes differentially expressed after treatment with a drug or compound
Resource: https://rummageo.com/

Up-regulated or higher (1753):
ZC3H13, P2RY2, CTTNBP2NL, BCAS3, JMY, PRICKLE1, MED15, STX19, NDFIP2, FAM50B, SLITRK6, FGFR2, PMEPA1, AACS, ARAP3, BMF, ERGIC3, OXA1L, TAGLN2, NIPAL2, ADCK2, VANGL2, PTGES, ITLN2, ACP2,
TMEM214, TET3, FNDC10, GPR107, CNOT1, PPARA, MMAB, GDA, GORASP2, ATG13, DNAJC5, IKBKE, DGCR2, MAGEF1, KLC4, CYP2B6, TINAGL1, HIBADH, HPN, RUNX1, FOXO1, BLCAP, ERP27, IFT70B, APOBEC3B,
USP7, LARP4B, CELSR1, MKRN1, SULT1E1, RNF167, PSME4, RBMS2, FOXM1, CNOT11, VPS51, SUSD6, STX6, TRIM16, LONP1, NSD3, BHLHE40, VAT1, SUMF1, TRPC4AP, ARFGEF1, RABGAP1, MFAP5, IFT46, PGAP3,
ZNF446, OTULIN, PEX13, MEIS2, UBE2H, PIGM, JDP2, ARAP2, RALB, DDX53, SLC37A1, HIRA, EPHA4, DCAF5, NXPH4, C2CD2, OSBPL3, SLC19A1, KAT7, EXOC2, TMEM107, PRRG4, PREB, CHD6, DENND1A,
PFKL, CTCF, TYK2, WLS, CTSS, NAIF1, RETSAT, SPTLC2, TOP2B, AEBP2, ING4, FLNC, NR1D2, SH3BP5, INAVA, RASA4, ACD, KLHDC3, BCL7A, PRCP, EHHADH, HRNR, LGR4, CPAMD8, TFAP4,
IL20RB, SPSB3, HOXD13, ICOSLG, PTK2, KDM2B, HLA-E, CUX1, PAPSS2, PORCN, STRN, RAC2, COPA, RNASET2, GRK6, SYT7, VGLL1, ITM2B, TGFBI, EFEMP1, CCNB1IP1, TSPAN6, TUBB2A, FGFR4, SEPTIN3,
PRKD2, KCNH3, AP1B1, ADAM15, SEPHS1, GID4, TMEM98, KIF3B, MAP3K9, EFNA4, ARHGEF10, HNRNPM, FER, PTPRB, BRD3, REPS1, GTPBP1, TLE2, VPS53, KLHL30, EMC10, ZNF134, MYO1D, EIF2AK1, DUSP11,
JOSD1, DHCR7, MIMS2, CCAR2, SORL1, CPOX, GALNT12, YIPF3, PFKFB3, NID1, CORO2A, KHSRP, GATM, HELZ, RNF138, DAB2, FBXO3, RAB12, GRB7, SERP1, PTPRK, RAB11FIP1, TSNARE1, XAB2, JPT2,
JAGN1, CD9, TPRG1L, H2BC12, COL6A2, PRMT2IP, CERS4, DSG3, FUT8, RBL2, VIPAS39, PACS1, TBC1D22A, ERAL1, STON1, MAOA, FAM20B, RPL3, DEDD, AMFR, DOCK5, RPUSD3, RNF39, MYORG, JPH1,
PDPN, CBR1, BTBD3, MORC3, RIC1, PABPC4, SLIT2, RPL31, FAM171B, AMIGO2, PHKB, CCDC120, ZNF512, MAST4, HACD4, QDPR, SCARA3, TGFBR1, PARD6G, STX5, HNRNPD, HOOK3, LMBRD1, FAM110C, CERT1,
ZNF606, CCND1, OLFM4, CRTAP, SORD, WASHC5, HECTD1, IGF2BP3, CPPED1, FYCO1, THSD7B, OAS1, GALM, HOXC12, RETREG3, EMP1, GNAQ, PPP2R1A, NSD1, COASY, RAB5A, SUFU, PLCD1, EIF5AL1, STRIP1,
GBP4, ERBB2, SLCO3A1, LRRC8E, S100A9, PLA2G15, COMMD7, SCRIB, SLAIN2, HIPK3, GALNT2, CXADR, MAP7, TFEB, SESTD1, IGSF8, POM121, RFNG, RBM47, RBM23, SERPINB13, INPP1, OSBP, TNFRSF1A, RCAN3,
RAB29, PSME1, SASH1, ANXA8L1, STARD10, DERA, EIF4EBP2, MPZL1, CCNY, SLC35D1, ACSL3, KANSL1, PRPF38B, MTAP, EPCAM, MMUT, TP53INP1, PELP1, TLR6, SRP68, ST6GALNAC1, SLC1A4, MAPK1, SKA2, RAB9A,
ZNF395, EPB41L1, DHRS3, SIM2, MAG, PATJ, CCNB3, RNPEP, CYYR1, SAV1, MAPRE3, KDM5A, DPAGT1, MYH8, H2BC5, SP100, PTGFR, AHR, PAQR7, THOC6, UBE2L6, MGST2, RNF144B, MEF2D, EDARADD,
GNG4, CTPS2, ARHGAP32, GORASP1, PRR11, RPS6KA1, TRAK1, RFT1, PHLDB2, PCDHGB4, PSMF1, ZNF385A, GMDS, ASAH1, ATRN, BPTF, CHERP, NRBP1, MAPK14, CLDN7, KIF1C, NR2F2, FGD4, PTPMT1, CRIPT,
CXCL16, NPC2, ATXN10, ADNP, ZNF704, ADCY9, LOC102724023, MYD88, CTDSPL, ZNF628, PPDPF, VANGL1, PPP1R3D, SLC7A1, PPM1B, FBXO7, PSMB8, BRWD1, MIEF2, IER5, ANO1, CDC50B, HTR2C, TSPAN14, TBC1D10B,
ERLIN2, AMZ1, RIPOR1, FAM114A1, USP5, GBP2, TOR1AIP2, OXSM, TYRO3, ASH2L, CTSV, H1-2, ALPK1, MPRIP, HSPB8, SCEL, SMURF2, FOXO3, TTC3, FZR1, PWWP3B, FOXN3, USP19, JARID2, SEC61A1,
KLHDC2, NAV2, RRP7A, CLCA2, KBTBD7, USP22, DENND6B, WWC3, IGSF3, SPATA2, ILRUN, SERINC5, CAV1, HNMT, C6orf132, C1RL, GLUL, CHMP4B, VAV2, ITGB8, GLB1, BTG1, TTC7A, RHOBTB3, RAB11FIP5,
GYS1, CDC42EP3, ARL5B, PPP4R3A, REXO2, PCDH1, TMC4, PNKD, FOSL2, KDM4A, PPP1R13L, MKS1, MCM3AP, AFTPH, SEMA4D, BUB1B-PAK6, SLC38A1, BEX4, PCNX2, PELI3, JAG1, SVOPL, NBR1, OR8G5, TLR2,
FKBP15, TRIM62, TNS4, TULP3, HTRA2, IFNAR1, CNOT6L, DNMT3B, FAM168A, TENM1, HEBP1, UBE2G1, ASMTL, MAPK13, SGPL1, ZNF106, COPB1, TMEM43, CCNDBP1, TRAPPC9, ASF1B, ATP9A, ACBD3, DSC3, DPRX,
GSK3B, GJA1, PLIN2, PYGO2, POM121C, SLC2A3, PARVB, BCL2L13, KRT6B, KLHL36, PTCHD4, CALD1, RICTOR, PLD2, CEBPZOS, OSTF1, EIF3L, ALS2CL, TM9SF1, UBE2I, MAP2K6, SMIM30, VPS4B, NATD1, GOLPH3L,
EXT1, SPRYD3, TAB3, TRAF6, RAB40B, RHOD, ERCC5, TNRC6B, TBL3, FBLIM1, PRKAB2, STING1, AHCY, MLKL, MIA3, MCL1, ANKRD17, UBE2M, FRMD4B, TMEM154, ENPP5, ANKRD50, CPSF1, KLK8, ITLN1,
WDR37, STK38, CREG1, ARHGEF37, TBC1D4, TSC22D2, EFR3A, PNPLA4, GMPR2, BTG2, ANKLE2, EXTL3, SACK1A, TMEM87B, WDR83OS, GTF3C5, RDH10, TSPO, ZNF445, MARCHF6, WNT4, GPATCH8, MARVELD3, INSIG2, MFAP2,
EEF1G, KDSR, CBX2, NFATC3, SEPTIN8, CCNG2, HADHB, NAALADL2, PPP4R3B, KLHL13, FGFR3, ABCA2, PLEKHM1, RARG, APP, CGREF1, TRIM2, DPEP2, TET2, GLYAT, DLG1, ZFP64, STARD3, SOWAHC, CASK,
DCTN1, SUMO2, TBC1D5, BCL9, CLMB, UBA7, EXOC3, CHD3, RNF139, POGZ, TNK1, ESRP1, IL10RB, KATNB1, LASP1, SEC24B, USP43, RPL5, KLHL24, PAX9, GABARAPL1, POLR1D, SLC52A2, IFI30, REPS2,
PTK6, STK24, VTCN1, MEAK7, TMEM9, TIAM1, ATP1A3, HDLBP, FBXL3, LSR, FDFT1, HBP1, ADAMTS1, BLOC1S5, TGFBR3, SIK2, ZCCHC14, DHTKD1, PACSIN3, MSX2, MDFIC, EPAS1, SHKBP1, EMP2, ADGRF1,
ZNF324B, PLPBP, ZNF185, PALM2AKAP2, TK1, SF3A1, ICE1, GSDME, WDFY3, LMO4, MISP, CD22, HSF1, PTK2B, TACC1, PGRMC2, COX7A2L, KRT15, BDH1, BNC1, SLC7A2, ZER1, PTPRF, SEC31A, KDM5B,
MB21D2, CREBBP, SCPEP1, SPRR3, GRID1, TNFSF10, SNX17, CREB3L2, PSEN1, CNN3, DIPK1B, SLC40A1, AP1S3, NPEPPS, MARK4, ALKBH5, OLR1, CNOT12, PRKCA, LPXN, N4BP2L2, CDH15, TSPAN13, PRPSAP2, DNAAF5,
AP2A1, FTSJ3, TBC1D1, ALG9, CLIP4, ACOD1, EXT2, PPP2R3A, PROSER2, SLC25A23, ADM2, RNASE7, NCOA3, NAXD, UBL3, ATP6V0A1, LBHD2, MAT2B, ARHGAP5, KIF20A, FBXL20, NIBAN1, SEMA4F, KREMEN1, KIF1B,
CSF2RA, CARM1, HCAR1, PCDHA12, IQSEC1, NOA1, GPRC5A, SLC20A2, CTSA, UBQLN4, BIVM, ATG9A, ATN1, AKR1B1, LATS1, APOL6, FAM234A, P4HB, RIN2, NEDD9, ARHGEF7, SPTY2D1, UBN2, YLPM1, FRMD6,
RSF1, AFF1, LAMA4, FLRT2, H3-3B, RIPK4, DSG2, RALGPS2, BBOX1, SLC3A2, LZTS1, B4GALNT3, PGPEP1, PLA2G2A, BCHE, SIAE, PHETA1, IL18, ALDH1A3, RTL6, LRATD2, FDXR, SEL1L, CDH18, SLC9A1,
PTCH1, SLC12A6, ELK4, EFNB1, APOBEC3C, SDC3, DHRS7, SPTLC3, PAIP2B, IL20RA, ATG14, CABLES2, HIVEP1, SFXN3, HDGF, SPEG, BAG4, ARHGAP1, ZNF687, RAI14, YPEL5, IVNS1ABP, SEC24D, FAM117B, EIF1,
MTURN, SNAI2, MLF2, SLC29A3, SPAST, BTN3A1, HFE, FOXN1, ATRAID, COA3, DIP2C, GNPTG, CAPRIN1, PHB2, ELOF1, MED14, LRCH1, PLXNA2, RRAS2, DNAJB1, UBXN7, PCSK9, SH3YL1, UGT1A6, ELF2,
EGFR, PCYOX1, NIPSNAP1, STARD13, PYGL, CDK14, PI4KA, FERMT1, FKBP7, INKA2, SETX, XPO7, SLC1A5, NLRP2B, RELA, UBAP2L, PLD3, DENND11, GABRA3, DYRK2, CDIN1, CLCA4, ARID4A, WIPF2, AMOTL1,
KMT2B, TMEM59, PLEKHF2, USP11, PLEKHO1, PRRC2B, KATNIP, PHLDB1, SNX18, APOL1, AIF1L, KLF3, EVPLL, ZFAND5, AAK1, ACVR2A, USP9X, DYNLL2, CHD4, VILL, GPRC5B, PATZ1, PJA1, PCK2, MTSS1,
LAMP1, TSPAN1, SALL3, HMGCL, ANKH, RAB1A, RYR2, SYTL3, UNC13D, EIF2AK2, WARS2, DGLUCY, PPM1A, PPP3CA, SURF4, S100A8, GATAD2B, THBD, TRIB1, B4GALT1, FBXO16, USP25, DR1, TWIST1, ANXA11,
ZNF652, SETD2, PEA15, COQ8A, ARHGEF10L, ENTREP3, SMARCA2, SLC25A39, RBSN, MACROH2A2, OSR2, EGLN3, CDH24, XBP1, HERPUD1, MFHAS1, ADAMTS5, LAMC1, C17orf113, ZDHHC5, RC3H1, EDIL3, SETD1A, PDK2, TSC1,
FAM120A, LPAR5, CARMIL1, EFNA1, TMBIM1, TSPYL5, TAF4, PCGF2, RTL10, INTS9, DMD, PNRC1, RPUSD2, PNKP, RPL14, SFT2D2, SSBP3, RAB3D, PALLD, MKRN2, ENPEP, FBXO11, MON1B, KIF13A, CEP112,
TBC1D16, EZR, TPX2, TNKS, CSTB, MAPKAPK3, GGCX, DMTN, PLAG1, ULBP3, CMIP, H2AC6, ETV3, ATP8B1, METTL14, NRN1, CCNF, BBS9, MANSC1, PHF13, ADD3, PCIF1, GNAI1, USP42, TMEM117,
LPP, SNX27, SLC44A2, TUBGCP3, UPK1B, IL1RAP, PODXL2, ZNF91, CTNND1, LTBP4, SOS1, RPL18, CNTNAP4, PLEKHG3, ANOS1, P4HA2, ELAVL1, DUSP3, TNFRSF11B, FHOD1, IDH1, PLPP2, UPF1, TLN2, S100A2,
ATP13A2, PLEKHA7, DLGAP4, IRS1, PKP2, PDE9A, SH3PXD2A, ERP44, LRRC3, ATP10D, XG, NELFB, EFNA5, WDR54, FSTL1, CAPN1, TBC1D22B, SPMIP4, RNASE1, EHMT2, PTPN23, MYO1B, KLK9, PRUNE1, TECR,
TOM1, WWP2, PCDH7, MAP4K4, IMPA2, ALG12, DCAF7, CARD6, PPP2R5E, PTHLH, PLCL2, FTO, NOL4L, PHGDH, KAT6A, BACE2, PLEKHA2, NDFIP1, NREP, TAF3, BRIP1, PCBP1, ITPKC, SPTBN2, LOC102724428,
HADHA, TMEM59L, BMPR2, ALCAM, KDM3B, SMARCC2, DCAF11, DTX2, LRP10, SPTBN1, SOX7, LUZP1, ANKFY1, TMEM45A, PTPRG, CFAP251, HSD17B7, PMP22, CSRNP1, SLC12A9, TMPRSS11E, OLFML2A, EHD2, WIPI2, KIT,
DERL1, TSC22D1, HBE1, ZBTB4, SIL1, TMEM131, INTS1, OPTN, RNF44, PTPN14, FBXO34, CDK2AP2, ACOX1, KIAA0930, LGMN, MEX3C, DGKA, CACUL1, CHD8, GLRX5, RBM15, DHX38, ANKS1A, GLG1, ASPM,
GTF2I, PNPLA6, OXR1, IFIT2, GCNT1, FRMD4A, AMTN, TDRP, CDC42BPA, DBT, EEF2K, RNF10, GJB6, CTNNBL1, KIAA1671, CCDC8, CAMSAP2, STAU1, RAPGEF5, MARCO, TTLL12, PLOD1, FLII, RALGAPA2, ASAP3,
PARD3, PACS2, NBEAL2, CRNKL1, TSKU, MRTFA, SWT1, PROC, PLEKHM3, SAP130, MCTP2, ARFGAP2, LHX5, EPN2, SNCA, TMEM184A, ANK3, CT83, ODAD2, PRDX2, CYTH3, APH1A, MAML1, ADCY7, ECM2,
DMKN, COPG2, SLC7A5, SPOCK1, SDHA, AGBL5, TOB1, MCC, GAA, EIF4B, IRF2, SPG11, KDM2A, TLX3, PKP1, OAS3, MAB21L1, MSLN, AGO2, SLTM, BEX3, TPD52L1, MBTPS1, RPL10A, DLL1,
FBH1, PLEK2, TUFT1, PPARD, FOXP4, GFOD1, SNX12, LMO7, INHBA, TEAD1, SETD5, EIF2AK4, ACKR3, LRRC8D, HSPA1A, ADIRF, TMEM184B, F11R, NTN4, TXNIP, TENT5A, CTSH, BAHD1, MTHFSD, CHORDC1,
PARVA, PLAAT3, MANEAL, NSMF, PJA2, PDCD4, CLSTN1, OTUD7B, KHDRBS1, NCOA6, TM9SF4, MTMR4, LYN, PRR5, BCAT2, BEND7, PSD4, IFI44, CD109, USP6NL, N4BP1, AP1G1, FAM78A, SF3A2, SLC27A5,
CTDSP2, POMGNT2, CYB5R1, BOD1L1, DCAF10, ALDH3A2, PDZK1, DUSP16, DOCK6, PDIA6, ACVR2B, GAS6, NCOR1, MEST, CRISP3, CLCN4, USP53, PRXL2B, PIK3C2B, DNAJC18, CDC42BPB, REEP4, NBPF4, STXBP2, CHRAC1,
ZNF804A, LGALS3BP, CTNNB1, MAX, TMEM125, SAMD9, SAMD12, NRIP1, TFAP2C, AARS1, LDAF1, DIP2B, FAM171A1, GSTP1, SPPL3, CEP350, ING1, VPS39, BTN3A3, LPCAT1, UBE4B, ARID5B, ZC3H3, RHOBTB2, LGALS9C,
PHF20L1, LITAF, PDIA3, PUM1, ALDH6A1, WNK1, RPL15, PLEKHA3, ZSCAN29, IL1RN, RHBDL2, FOXK1, ZC3H18, HLA-B, PDLIM5, PDS5B, MT1X, TCF20, HACD2, SMARCC1, RASA4B, BCL11A, NMI, TGM5, TP73,
SACK1G, CD55, HGSNAT, SAMD4A, RAP1GAP2, ZNF516, FBXO32, INAFM2, ELF3, MAML2, DAGLB, OST4, ZDHHC9, TNIP1, GTF2F1, FOXJ2, EIF3H, DYSF, TRIM24, ATP6V0C, ARHGDIB, ZNF827, PINK1, CHMP1B, ZNF584,
MGAT4B, DHRS1, RPL23, RREB1, N4BP2L1, PTGFRN, RNF168, ITPK1, RTF2, CDA, PDK3, EFNB2, PTPN21, TOB2, TTLL10, MED25, CDK18, SLC25A42, ERBB3, GID8, PXDC1, TTYH2, MFSD6, ETV6, CAMK2N1,
GABARAP, PEX26, GRAMD1B, SUN1, MROH1, KHK, ZNF324, SMG6, SALL4, PANK4, HTATIP2, TRIM44, HLA-C, BRD3OS, DROSHA, NUP214, USP40, TES, RCOR1, RRAGA, VPS13D, SQLE, COPG1, HYOU1, UBR5,
TRIM59, NAGA, SLFN5, RPRD2, GPR137B, COMT, SUPT7L, FNTA, KIAA0040, AP1M2, SLC41A3, LLGL1, EHBP1, ZSCAN18, CORIN, RNF217, KDELR2, ACSS2, GSDMD, HEG1, OAF, EXD2, SPRR1B, F3, SSH2,
ZNF766, ATP2B4, SLC37A2, HSPA5, PABPC4L, GAREM1, NRSN1, NAT10, ATXN2L, ZNF132, SH3RF1, PLSCR3, CCDC149, MACO1, DNASE2, ATRX, MAN2B1, PITPNM3, KCNK5, PCNX3, HSD17B4, NDE1, FZD9, FAM13A, TIMP2,
TSPAN7, KDELR1, CHML, COX10, RAP2B, PROSER1, BLVRB, SF1, PPP1R3B, RNASE12, SCD5, MYO10, ERC1, BMP8B, SPECC1L, GPR108, TEAD3, CYP2S1, ADAR, LFNG, ATP1A4, SERINC2, SRGAP2B, TRIM38, ZKSCAN1,
LGALSL, DSG4, NOTCH2NLB, GBA1, CDKN1B, TCTN2, QARS1, BTBD6, ABCA5, AURKB, MPZL2, ERC2, RASAL2, SERPINB7, RMI2, AGPAT3, BPGM, PBX1, MICALL1, MTMR14, DOK4, SORT1, CYB561, SF3B2, MBOAT1,
P3H3, THRB, CD24, TMEM127, BIRC6, SLPI, EPB41, EYA3, TAX1BP3, CASKIN2, CCNYL1, DOP1B, DHX8, PIGU, DUSP10, SOS2, TUSC3, PTPRU, PRKCD, NEURL1B, LRRC1, VASH2, CCNK, SNX30, USP47,
H3C7, CNTN5, ARHGAP35, COG1, FZD5, CLASP1, BTN3A2, WDR48, COL4A5, RNF149, GPSM1, SARAF, DIAPH3, GTF3C2, TULP4, TRIP6, VPS11, NCAPD2, RSBN1, MYH10, PRKCI, MEGF9, ZNF280B, FYN, PDZD2,
TOX4, GPN1, CSAG3, VWA8, BLTP3A, SKI, ALDH7A1, TLR1, WNK2, PAN3, TANC2, EXPH5, PAWR, PPP1R10, TFAP2A, KIAA1217, NIPAL3, IL17RC, FA2H, CASP4, RNF123, BTBD2, FAM8A1, EHD3, YPEL2,
KLF7, ABTB3, ARHGDIA, CPNE1, SMARCD2, MTOR, TALDO1, MATN2, CRTC2, ATF7IP, UNC5B, MLLT1, GOLPH3, GRINA, CPA4, TNFAIP8, PERP, SLC2A1, EXOC6B, KRT1, TARS2, SLC35C1, PDE4DIP, S100A11, PPP6C,
RAB6A, SLC18B1, PCMTD1, MTUS1, SHROOM3, ARID4B, LPCAT2, ZNF274, MX1, FOCAD, LTF, SORCS2, SERPINB8, NAGLU, BTBD7, MYDGF, ACSL1, EP300, RPN2, DDX6, DAAM1, ZNF282, TMPRSS13, CASP14, MANF,
AJUBA, MT1F, CCNI, RCC2, KLF5, YIPF4, XPR1, DLX5, SEC13, CADM4, PDGFC, ZDHHC8, SEC16A, LLGL2, PLAT, INSR, TBC1D17, CRKL, ARHGAP42, EPN3, CRPPA, CFDP1, RPS6, BAIAP3, HIC2,
ZNF618, ANTXR1, NR3C1, PDGFA, MORC2, SYNGR2, SNRNP200, HID1, SETDB1, TBC1D2, UPK3BL1, ATP2A2, ARFGEF3, SLC35F6, ZNF488, ELFN2, CLDN4, RALGAPB, LIMCH1, CLDN1, LYRM4, ST6GAL1, PIGT, COBLL1, RTF1,
CACNB3, PRKCSH, MTMR3, FXYD5, HHAT, ALDH9A1, H4C15, PPP2R5C, CBFA2T2, TTC38, GDPD5, AGTRAP, RAB11FIP4, FUCA1, SCAF4, GPC1, ABRACL, SORBS2, RBFOX2, CYFIP1, THADA, GAN, SVIL, PXDN, WASF2,
SELENON, HCFC1, WBP2, TM9SF2, RGS9BP, NHSL3, FLOT2, C1orf210, TNFRSF21, FARS2, RAVER1, PACSIN1, RXRA, RAB5B, USP32, C19orf12, GOLGA2, COX7B2, SH2D4A, GJB2, ACTMAP, FAM107B, CDC42BPG, TCAF1, CLSTN3,
ARMCX3, RPL7A, SNX29, PTH2R, GNB1, JMJD7, EIF4EBP1, LNPEP, DENND4C, UGT1A10, SAMD5, TEF, IFT172, RPSA, DTD1, REL, NLGN4X, CASP1, C1orf21, CTNNA1, LTBR, ZFP36L1, KIAA1549, SLC7A8, NRM,
IRX1, SH3BP1, CT45A10, NIPBL, BROX, CREG2, ADGRG1, HEATR5B, FOXP1, MTPAP, SRGAP2, FNDC3A, CHEK2, TBX20, MSL2, FNBP1L, HLA-F, SMARCA4, MUC15, ARHGEF26, CEP170B, NUMBL, KDM1A, ABHD4, HECA,
SACK1D, DNAH11, GRTP1

Down-regulated or lower (1055):
A4GNT, AAGAB, ABCC4, ABCG2, ABLIM1, ACAD9, ACCS, ACER3, ACOX2, ADA, ADGRG6, ADPGK, ADPRS, ADSL, AFAP1L1, AFDN, AGAP4, AGTPBP1, AIDA, AIFM1, AIRIM, AK2, AK6, AKAP12, AKIRIN1,
ALAS1, ALG13, ALKBH6, ALS2, ANAPC7, ANKRD52, ANLN, ANP32A, ANTXR2, ANXA2, ANXA7, ARFIP2, ARHGAP19, ARHGAP26, ARHGAP29, ARHGEF25, ARHGEF28, ARHGEF6, ARIH2, ARL2, ARL3, ARL4C, ARPC3, ARRB1, ARSJ,
ASAP2, ASCC1, ASPH, ASPHD1, ASRGL1, ATAD3B, ATF5, ATG16L1, ATP5F1B, ATP5F1E, ATP5MC1, ATP5MC3, ATP5ME, ATP5MK, ATP8B3, ATP9B, AVL9, AXL, B3GAT3, B3GNT7, BAIAP2L1, BASP1, BCL7B, BHLHE41, BIRC2,
BIRC3, BLM, BMERB1, BNIP3, BORCS8, BSCL2, BTAF1, BTN2A1, BTNL9, BUD13, BUD23, BUD31, C10orf88, C11orf98, C12orf75, C1orf216, C1orf52, CA13, CABCOCO1, CABYR, CACNA1D, CACNG4, CACNG8, CALU, CAPN2,
CAPNS1, CAPRIN2, CARD18, CARS1, CBX5, CC2D1B, CCDC137, CCDC14, CCDC150, CCDC167, CCDC51, CCDC82, CCDC88A, CCNH, CCNJ, CCNL1, CCNL2, CCT2, CCT6A, CD2BP2, CD40, CD63, CD68, CD70, CD99L2,
CDCA5, CDCA8, CDK4, CDKN2AIP, CDV3, CENPK, CENPO, CENPVL3, CEP164, CEP170, CEP43, CEP55, CEP57L1, CEP63, CEP83, CEP85, CERS2, CES1, CFL2, CFLAR, CGAS, CHCHD2, CHD1, CHD6, CHDH,
CHFR, CHKA, CHN1, CHPT1, CHST3, CHSY1, CIB1, CIB2, CIP2A, CKLF, CLCN5, CLDN10, CLIC1, CLK4, CLTA, CNDP2, COA4, COIL, COL11A1, COL5A2, COL9A3, COLEC11, COMMD10, COMMD3-BMI1, COMMD4,
COPRS, COPS5, COX17, COX5B, COX6A1, COX6B1, COX7A2, COX7B, CPAP, CPNE7, CRAT, CREBZF, CRLF3, CRTC3, CSAD, CSF1, CSGALNACT2, CSRNP2, CSRP1, CTBS, CTPS1, CTR9, CUBN, CUL1, CUTC,
CYB5A, CYB5B, CYP1B1, CYP20A1, CYP2R1, CYSTM1, CZIB, DBI, DCBLD1, DDX1, DDX11, DDX17, DDX51, DDX55, DDX56, DENND5A, DENND5B, DGAT2, DGKD, DGKE, DHX32, DHX34, DIAPH2, DKC1, DKK1,
DKK3, DLL3, DMTF1, DNA2, DNAJA1, DNAJB6, DNAJC2, DNAJC9, DNMBP, DPY19L1, DPY19L2, DRAP1, DRC10, DRC8, DRD2, DSN1, DTD1, DTX3, DTYMK, DUT, DYNLT2, DYRK1B, DZIP3, E2F5, ECD,
EEF1AKMT2, EEF1B2, EEIG1, EEPD1, EFCAB13, EFHC1, EGFLAM, EID1, EID2, EID2B, EIF1AD, EIF2B3, EIF3A, EIF3K, EIF3M, EIF4G3, EIF6, ELMOD3, ELOB, ELOC, ELOVL2, EMD, EML1, EMP3, ENOSF1,
ENPP1, ENTR1, EOGT, EOLA1, EOLA2, EOMES, EPB41L2, EPB41L5, EPDR1, ERCC8, ERRFI1, ESYT2, ETF1, ETV5, EVA1B, EXO5, EXOSC1, EZH2, F2RL1, F8, FAF1, FAM131A, FAM162A, FAM199X, FAM216A,
FAM219B, FAM50A, FANCG, FANCI, FASTKD1, FBL, FBLL1, FBXO10, FBXO17, FBXO22, FBXO27, FBXO6, FERMT2, FGFR1, FHL2, FIGNL1, FKBP1A, FNBP1, FOSL1, FOXRED1, FOXS1, FRMD5, FUNDC1, FYRD1, GAB3,
GALE, GALNT1, GALNT11, GALNT15, GBA2, GDF10, GDI1, GEN1, GGA2, GHDC, GLIPR1, GLYCTK, GMNN, GNE, GNG11, GNG5, GNL2, GNL3, GOLGA6L9, GOLGA8B, GPATCH1, GPATCH4, GRHPR, GRPEL1, GSPT2,
GSTM3, GSTT2B, GTF2A2, GTF2H2C_2, GTF2H5, GTF3A, GTF3C6, GULP1, GXYLT1, GYG1, HABP4, HACD1, HARS1, HAS3, HAX1, HDAC2, HDDC2, HEATR3, HECTD2, HERC4, HEXB, HFE, HJURP, HMGA2, HMOX1,
HNRNPDL, HNRNPF, HNRNPH2, HOXB2, HOXB3, HOXB5, HOXB6, HOXB9, HPCAL1, HSBP1L1, HSD17B10, HSD17B4, HSF2, HSPE1, HUS1, HYLS1, IAH1, IBTK, ICA1L, ICAM1, ICE2, IDH2, IDH3A, IDH3B, IFFO2,
IFITM2, IFRD1, IFT25, IGF2BP1, IKBIP, IL13RA1, IL18BP, IMMT, ING5, INPP5F, INSC, INTS6L, IPO7, IQGAP1, IRAK2, ITGA2, ITGA5, ITGAV, ITGB5, ITGBL1, ITPRIP, ITSN2, JAM3, KANSL2, KAT2A,
KAT2B, KCNA2, KCNB1, KCNMA1, KCTD6, KCTD7, KHDRBS3, KIAA0232, KIF20B, KIF23, KLF6, KLHL4, KNTC1, KRCC1, KRR1, KTN1, LANCL2, LARP1, LARP1B, LGALS1, LGALS3, LIF, LIFR, LLGL1, LLPH,
LMBR1, LONRF3, LOXL2, LOXL4, LPIN1, LPIN2, LRRC40, LSM5, LSM8, LUC7L3, LYAR, LYST, MACF1, MAFG, MALL, MALT1, MAN2A2, MAP1B, MAP3K20, MAP3K7, MAPK6, MAPKAPK5, MAT2A, MDM4, MEA1,
MED29, MED8, MEDAG, MESD, METAP2, METTL1, MFGE8, MICAL1, MICB, MICOS10, MITD1, MOSPD1, MPHOSPH9, MRC2, MRNIP, MRPL11, MRPL16, MRPL20, MRPL21, MRPL32, MRPL37, MRPL41, MRPL58, MRPS11, MRPS15,
MRPS16, MRPS17, MRPS23, MRPS34, MRPS5, MRTO4, MSANTD3, MSRB3, MT1E, MTERF3, MTFR1L, MTG1, MTLN, MTRFR, MTX3, MUSK, MXRA8, MYADM, MYBL1, MYEF2, MYO5A, MYOF, MYPN, NAA10, NAA40,
NABP2, NACA, NAP1L1, NAP1L4, NASP, NAT8, NAT9, NBPF10, NBPF8, NCAPG2, NCEH1, NDUFA12, NDUFA6, NDUFAB1, NDUFAF2, NDUFAF3, NDUFAF6, NDUFB4, NDUFB8, NEK9, NEMP1, NES, NEXN, NFAT5, NFE2L3,
NGEF, NGRN, NIPSNAP2, NME2, NME4, NOLC1, NOM1, NOP10, NOP14, NOP56, NOP58, NPAS2, NR2C1, NR2F1, NRG1, NRG2, NRIP3, NRP1, NRSN2, NSFL1C, NSMCE4A, NSRP1, NT5C, NT5DC2, NTAN1,
NTSR1, NUDT11, NUDT2, NUDT6, NUP107, NUP98, OAZ2, OCLN, ODF2L, OGFRL1, OGT, OOEP, ORC6, OSGEP, OSMR, OSTM1, PABIR2, PABPC1L, PADI2, PAF1, PALB2, PAM16, PARP6, PARPBP, PAX2,
PAXIP1, PBDC1, PBLD, PBX3, PCBD1, PCDHB11, PDCD11, PDCD2, PDCD2L, PDCD5, PDE10A, PDE3B, PDE4A, PDE5A, PDE6D, PDE8A, PDHB, PDRG1, PDZD11, PEAK1, PFDN1, PFDN5, PFDN6, PGF, PGGHG,
PHAX, PHB1, PHC2, PHETA2, PHF10, PHF19, PHKA1, PHLDA1, PHLDA2, PIK3R3, PIM2, PIP4K2A, PIP4P2, PKIG, PKM, PKN3, PLAC8, PLAU, PLCE1, PLCXD1, PLP2, PNISR, PNMA2, POLR1D, POLR1E,
POLR2G, POLR2H, POLR2I, POLR2L, POLR3G, POMGNT1, PON2, POPDC1, POPDC3, PPCDC, PPIA, PPIE, PPIH, PPM1L, PPP1R14A, PPP1R1B, PPP3CA, PRAME, PRC1, PRDM8, PRDX3, PRELID1, PREX1, PRG2, PRICKLE1,
PRKAB1, PRKAG1, PRKD2, PRPS1L1, PRR13, PRSS23, PSENEN, PSMA7, PSMC3IP, PSMC4, PSMD13, PSMD8, PSPC1, PSRC1, PSTK, PTMA, PTP4A2, PTPRJ, PTRH2, PTRHD1, PWP1, RAB31, RAB6B, RAD17, RAD21L1,
RAD51D, RAI1, RAMAC, RAN, RANBP1, RAP1B, RAP2A, RAP2C, RASL11A, RASSF3, RASSF8, RBBP8, RBFA, RBM24, RBM3, RBM39, RBMX2, REEP3, REXO2, RFLNB, RGS20, RHEB, RHPN2, RIC8A, RIMBP3C,
RINT1, RMC1, RNASEH1, RNF103-CHMP3, RNF145, RNF146, RNF181, RNF182, RNF25, RNF32, RNF4, RORA, RP9, RPF2, RPL7L1, RPS17, RPS7, RPSA2, RPUSD4, RRM1, RRP36, RRP9, RRS1, RSRP1, RTKN2,
RTTN, RUMY2, RUVBL1, RWDD1, S100A4, S100A6, S100PBP, SAP18, SARM1, SATB2, SAXO6, SCAF1, SCD, SCN8A, SDC2, SDHB, SDK1, SEC11A, SEC11C, SEC14L1, SEC61G, SECISBP2L, SELENBP1, SELENOS, SEMA3A,
SEMA4B, SENP1, SERPINB1, SFXN2, SFXN5, SGO2, SH2B3, SH2D5, SH3BGRL3, SH3BP2, SH3KBP1, SHC1, SHH, SHLD2, SIRAL1, SIRT1, SIRT2, SIRT3, SKIC8, SLBP, SLC25A16, SLC25A21, SLC25A37, SLC25A43, SLC29A1,
SLC35F2, SLC35F3, SLC4A7, SLC9A7, SLCO4A1, SLF1, SLFN13, SLIRP, SLTM, SMC6, SMPD2, SNAPC5, SNF8, SNRNP25, SNRPA1, SNRPE, SNRPF, SNUPN, SNX14, SNX3, SNX9, SOAT2, SOCS2, SOX21, SPAG5,
SPAG9, SPARC, SPATA6, SPATS2L, SPC25, SPDL1, SPRY3, SPRY4, SQOR, SREK1, SRPRA, SRSF2, SRSF6, SS18, SSR4, SSX2IP, ST3GAL4, STAMBPL1, STARD3NL, STAT3, STAT5A, STAT5B, STEEP1, STIP1, STK17A,
STMN3, STN1, STOM, STOML2, STRADB, STX2, STXBP5, STYXL1, SUGP2, SUMO1, SUPV3L1, SYNJ2, SYNM, SYT9, TAF12, TAF1D, TAF9, TAF9B, TARBP1, TARS3, TBC1D12, TBC1D8, TBCA, TBCB, TBCEL,
TBP, TCEAL1, TCF12, TCP1, TEFM, TFB1M, THEM4, THNSL2, THOC2, THOC7, THSD4, THSD7A, TIAL1, TIMM10, TIMM17A, TIMM21, TIMM23, TIMM50, TIRAP, TLCD5, TM4SF1, TM6SF2, TMA7, TMBIM4, TMEM147,
TMEM150A, TMEM18, TMEM216, TMEM220, TMEM26, TMEM44, TMSB10, TMX4, TNFRSF12A, TNIP2, TNNI3, TOMM22, TOMM5, TOPBP1, TOR1A, TOR1B, TP53I11, TP53I3, TPM1, TPM2, TRAF1, TRAPPC2L, TRIM21, TRIM6-TRIM34, TRIM66,
TRIM68, TRMT112, TRNAU1AP, TRNP1, TRPC1, TRPT1, TSLIG1, TSPAN15, TSPAN5, TTLL7, TXLNA, TXNL4A, TYMS, UACA, UBA2, UBA3, UBE2Z, UBE3C, UBFD1, UGDH, UGGT1, UGGT2, ULK3, UNC13B, UPF3B,
UPP1, UQCC1, UQCC2, UQCC5, UQCR11, UQCRFS1, UQCRH, UROD, UROS, USP12, USP45, UTP11, UTP14A, UTP18, UTP6, UXT, VAMP5, VCL, VDAC2, VEGFA, VMA21, VMP1, VOPP1, VPS35L, VPS72,
VSTM1, WASF1, WDCP, WDR12, WDR27, WDR35, WDR45B, WDR62, WDR73, WTAP, WWTR1, XKR7, XRCC2, XTBD1, YBX2, YEATS4, YKT6, YWHAQ, ZBED5, ZBTB10, ZBTB24, ZC3HC1, ZCCHC17, ZDHHC14, ZDHHC6,
ZFAND6, ZFC3H1, ZFP30, ZFP69, ZFP82, ZFYVE16, ZNF10, ZNF146, ZNF175, ZNF181, ZNF195, ZNF212, ZNF22, ZNF236, ZNF239, ZNF260, ZNF267, ZNF32, ZNF320, ZNF331, ZNF347, ZNF354A, ZNF354B, ZNF365, ZNF43,
ZNF449, ZNF485, ZNF506, ZNF511, ZNF514, ZNF527, ZNF546, ZNF558, ZNF566, ZNF569, ZNF570, ZNF587, ZNF587B, ZNF607, ZNF680, ZNF684, ZNF692, ZNF721, ZNF736, ZNF738, ZNF780A, ZNF780B, ZNF84, ZNF875, ZNHIT6,
ZPR1, ZSCAN30, ZW10, ZWILCH, ZWINT

Study: GSE202434, GSE202438
